Gene set: Pioglitazone_NCI-H661
Species: Homo sapiens
Database: Harmonizome dataset Tahoe Therapeutics Tahoe 100M Perturbation Atlas
Description: Pioglitazone perturbation in NCI-H661 cell line (Tahoe Therapeutics)
Set type: drug perturbation
Association: gene-drug perturbation associations by differential expression of gene following drug perturbation
Measurement: gene expression by RNA-seq

Increased expression (100):
HSP90AB1 HNRNPA2B1 MKI67 TOP2A HNRNPU CENPF ZFAND3 ZEB2 HSPD1 CDC73 TSC22D2 TPX2 TRIO PABPC1 DST SRP54 NUCKS1 NCOR1 ACSL3 CENPE SPAG9 ZNF292 SMC4 NCKAP1 PEG10
WDR43 HNRNPH3 KIF4A NFKBIA SUPT5H PRKDC ZNF608 G2E3 ADAM9 HMGB2 HSP90AA1 MATR3 PUM1 ENAH ANLN MED13L SFPQ RTN4 KPNA2 NPM1 BAZ1A ANXA1 CHD1 DYRK1A NUSAP1
HNRNPH1 EMP1 HNRNPM KDM6A ARL6IP1 FXR1 HDAC9 FIGN ECT2 HNRNPD ANXA2 STAG2 CSDE1 SF3B2 HNRNPA1 CANX DHX9 HNRNPDL KIF18B DNAJC5 PDGFC SEMA3C MEMO1 BAZ1B YWHAZ
NAMPT CNOT1 IGF1R ANP32A SPAG5 FUS FAM171B PCBP2 CKAP5 SNRNP200 HIF1A EZH2 BRAF PSMD2 KAT6A MTF2 MIER1 TRA2A NASP EWSR1 COL3A1 KMT2E CCNL1 SAFB KPNA1

Decreased expression (100):
- COL11A1 (collagen type XI alpha 1 chain)
- CDH10 (cadherin 10)
- CDH6 (cadherin 6)
- ERBB4 (erb-b2 receptor tyrosine kinase 4)
- IMMP2L (inner mitochondrial membrane peptidase subunit 2)
- TMSB10 (thymosin beta 10)
- CTNNA2 (catenin alpha 2)
- GAPDH (glyceraldehyde-3-phosphate dehydrogenase)
- CTNNA3 (catenin alpha 3)
- CADM2 (cell adhesion molecule 2)
- WSB1 (WD repeat and SOCS box containing 1)
- PHIP (PHIP subunit of CUL4-Ring ligase complex)
- PCDH9 (protocadherin 9)
- RPS16 (ribosomal protein S16)
- NTM (neurotrimin)
- LRRC4C (leucine rich repeat containing 4C)
- ADGRL2 (adhesion G protein-coupled receptor L2)
- RPS6 (ribosomal protein S6)
- PARD3B (par-3 family cell polarity regulator beta)
- P4HA1 (prolyl 4-hydroxylase subunit alpha 1)
- HS3ST5 (heparan sulfate-glucosamine 3-sulfotransferase 5)
- ACTG1 (actin gamma 1)
- ADGRV1 (adhesion G protein-coupled receptor V1)
- VIM (vimentin)
- GNAS (GNAS complex locus)
- HCN1 (hyperpolarization activated cyclic nucleotide gated potassium channel 1)
- PCLO (piccolo presynaptic cytomatrix protein)
- MARCKS (myristoylated alanine rich protein kinase C substrate)
- GALNTL6 (polypeptide N-acetylgalactosaminyltransferase like 6)
- ITGAV (integrin subunit alpha V)
- UACA (uveal autoantigen with coiled-coil domains and ankyrin repeats)
- NCAM2 (neural cell adhesion molecule 2)
- RPS8 (ribosomal protein S8)
- SOX2 (SRY-box transcription factor 2)
- ERO1A (endoplasmic reticulum oxidoreductase 1 alpha)
- HSPA5 (heat shock protein family A (Hsp70) member 5)
- RPS12 (ribosomal protein S12)
- TENM3 (teneurin transmembrane protein 3)
- RPL35A (ribosomal protein L35a)
- MDK (midkine)
- ZC3HAV1 (zinc finger CCCH-type containing, antiviral 1)
- TMTC2 (transmembrane O-mannosyltransferase targeting cadherins 2)
- NEBL (nebulette)
- CSMD3 (CUB and Sushi multiple domains 3)
- RAD51B (RAD51 paralog B)
- GPC3 (glypican 3)
- BMPR2 (bone morphogenetic protein receptor type 2)
- PGK1 (phosphoglycerate kinase 1)
- MRPS6 (mitochondrial ribosomal protein S6)
- TOX (thymocyte selection associated high mobility group box)
- RPL9 (ribosomal protein L9)
- LDHA (lactate dehydrogenase A)
- PTMA (prothymosin alpha)
- SLC44A5 (solute carrier family 44 member 5)
- RPL37A (ribosomal protein L37a)
- PITPNC1 (phosphatidylinositol transfer protein cytoplasmic 1)
- SIPA1L3 (signal induced proliferation associated 1 like 3)
- PGAP1 (post-GPI attachment to proteins inositol deacylase 1)
- RPS3 (ribosomal protein S3)
- RPLP1 (ribosomal protein lateral stalk subunit P1)
- IGF2BP3 (insulin like growth factor 2 mRNA binding protein 3)
- RPL19 (ribosomal protein L19)
- CNRIP1 (cannabinoid receptor interacting protein 1)
- RBMS3 (RNA binding motif single stranded interacting protein 3)
- FBXL17 (F-box and leucine rich repeat protein 17)
- GULP1 (GULP PTB domain containing engulfment adaptor 1)
- SLIT2 (slit guidance ligand 2)
- EIF4G3 (eukaryotic translation initiation factor 4 gamma 3)
- PRTG (protogenin)
- DOCK5 (dedicator of cytokinesis 5)
- SNX6 (sorting nexin 6)
- BMPR1A (bone morphogenetic protein receptor type 1A)
- RPL28 (ribosomal protein L28)
- RPS13 (ribosomal protein S13)
- S100A9 (S100 calcium binding protein A9)
- ZFP36L1 (ZFP36 like 1 zinc finger CCCH-type)
- MAML2 (mastermind like transcriptional coactivator 2)
- TTC3 (tetratricopeptide repeat domain 3)
- NF1 (neurofibromin 1)
- FOXG1 (forkhead box G1)
- RNF213 (ring finger protein 213)
- CUX1 (cut like homeobox 1)
- RPS21 (ribosomal protein S21)
- LOC102724023 (glutamine amidotransferase class 1 domain containing 3B)
- ID1 (inhibitor of DNA binding 1)
- TUT4 (terminal uridylyl transferase 4)
- RPL37 (ribosomal protein L37)
- ZC3H12B (zinc finger CCCH-type containing 12B)
- ISG15 (ISG15 ubiquitin like modifier)
- SETD5 (SET domain containing 5)
- DYNC2H1 (dynein cytoplasmic 2 heavy chain 1)
- SIPA1L1 (signal induced proliferation associated 1 like 1)
- FN1 (fibronectin 1)
- BRWD1 (bromodomain and WD repeat domain containing 1)
- RPS24 (ribosomal protein S24)
- NBEAL1 (neurobeachin like 1)
- NCOR2 (nuclear receptor corepressor 2)
- GREB1L (GREB1 like retinoic acid receptor coactivator)
- MEIS2 (Meis homeobox 2)
- BNIP3 (BCL2 interacting protein 3)
